# CPC008 A375 24H-BRD-K16618170-10.0

Organism: Homo sapiens
Source: Enrichr library LINCS L1000 Chem Pert
Set type: genes differentially expressed after treatment with a drug or compound
Resource: https://clue.io/

Up-regulated or higher (95):
- AASS (aminoadipate-semialdehyde synthase)
- ACAA2 (acetyl-CoA acyltransferase 2)
- ACSF2 (acyl-CoA synthetase family member 2)
- ADA (adenosine deaminase)
- ADAMTS8 (ADAM metallopeptidase with thrombospondin type 1 motif 8)
- APEH (acylaminoacyl-peptide hydrolase)
- APOBEC3A (apolipoprotein B mRNA editing enzyme catalytic subunit 3A)
- APOBEC3B (apolipoprotein B mRNA editing enzyme catalytic subunit 3B)
- ARHGEF10 (Rho guanine nucleotide exchange factor 10)
- ARID4B (AT-rich interaction domain 4B)
- ASAP2 (ArfGAP with SH3 domain, ankyrin repeat and PH domain 2)
- ASPN (asporin)
- ATF2 (activating transcription factor 2)
- C1orf56 (chromosome 1 open reading frame 56)
- CEP104 (centrosomal protein 104)
- CIZ1 (CDKN1A interacting zinc finger protein 1)
- CLEC10A (C-type lectin domain containing 10A)
- COCH (cochlin)
- COL4A3 (collagen type IV alpha 3 chain)
- COX7C (cytochrome c oxidase subunit 7C)
- CPA1 (carboxypeptidase A1)
- CYP1A2 (cytochrome P450 family 1 subfamily A member 2)
- CYP2E1 (cytochrome P450 family 2 subfamily E member 1)
- DPF2 (double PHD fingers 2)
- DSN1 (DSN1 component of MIS12 kinetochore complex)
- DUSP14 (dual specificity phosphatase 14)
- DYRK2 (dual specificity tyrosine phosphorylation regulated kinase 2)
- EHBP1 (EH domain binding protein 1)
- EIF4E (eukaryotic translation initiation factor 4E)
- ENTPD4 (ectonucleoside triphosphate diphosphohydrolase 4)
- EPS15 (epidermal growth factor receptor pathway substrate 15)
- ESR1 (estrogen receptor 1)
- EZR (ezrin)
- FAM234B (family with sequence similarity 234 member B)
- FAM50A (family with sequence similarity 50 member A)
- FBLN2 (fibulin 2)
- FSD1 (fibronectin type III and SPRY domain containing 1)
- HTR3A (5-hydroxytryptamine receptor 3A)
- HTR5A (5-hydroxytryptamine receptor 5A)
- HUNK (hormonally up-regulated Neu-associated kinase)
- HUS1 (HUS1 checkpoint clamp component)
- IDUA (alpha-L-iduronidase)
- IGHM (immunoglobulin heavy constant mu)
- IGKC (immunoglobulin kappa constant)
- IKZF1 (IKAROS family zinc finger 1)
- IL13RA1 (interleukin 13 receptor subunit alpha 1)
- IL16 (interleukin 16)
- IMPG1 (interphotoreceptor matrix proteoglycan 1)
- INPP5B (inositol polyphosphate-5-phosphatase B)
- ITFG2 (integrin alpha FG-GAP repeat containing 2)
- ITGA2B (integrin subunit alpha 2b)
- KAT7 (lysine acetyltransferase 7)
- KAT8 (lysine acetyltransferase 8)
- KCNJ12 (potassium inwardly rectifying channel subfamily J member 12)
- KCTD14 (potassium channel tetramerization domain containing 14)
- KDM5B (lysine demethylase 5B)
- KERA (keratocan)
- KHDRBS3 (KH RNA binding domain containing, signal transduction associated 3)
- KIF15 (kinesin family member 15)
- KIF18B (kinesin family member 18B)
- LOX (lysyl oxidase)
- LY75 (lymphocyte antigen 75)
- MBNL1 (muscleblind like splicing regulator 1)
- NEMP1 (nuclear envelope integral membrane protein 1)
- NQO2 (N-ribosyldihydronicotinamide:quinone dehydrogenase 2)
- NR4A1 (nuclear receptor subfamily 4 group A member 1)
- NRIP3 (nuclear receptor interacting protein 3)
- PATJ (PATJ crumbs cell polarity complex component)
- PIGF (phosphatidylinositol glycan anchor biosynthesis class F)
- PLCE1 (phospholipase C epsilon 1)
- PLIN3 (perilipin 3)
- POU3F2 (POU class 3 homeobox 2)
- PPP6R1 (protein phosphatase 6 regulatory subunit 1)
- PRKG1 (protein kinase cGMP-dependent 1)
- PRPF4 (pre-mRNA splicing tri-snRNP complex factor PRPF4)
- PRY (PTPN13 like Y-linked)
- REEP4 (receptor accessory protein 4)
- SERPINA6 (serpin family A member 6)
- SHTN1 (shootin 1)
- SRCAP (Snf2 related CREBBP activator protein)
- ST8SIA2 (ST8 alpha-N-acetyl-neuraminide alpha-2,8-sialyltransferase 2)
- TAF7L (TATA-box binding protein associated factor 7 like)
- TAPBPL (TAP binding protein like)
- TBC1D1 (TBC1 domain family member 1)
- TCF12 (transcription factor 12)
- TCF20 (transcription factor 20)
- TDRD3 (tudor domain containing 3)
- TJAP1 (tight junction associated protein 1)
- TMEM59L (transmembrane protein 59 like)
- TSR3 (TSR3 ribosome maturation factor)
- UBR7 (ubiquitin protein ligase E3 component n-recognin 7)
- ULK2 (unc-51 like autophagy activating kinase 2)
- WASHC3 (WASH complex subunit 3)
- WFDC8 (WAP four-disulfide core domain 8)
- WSB1 (WD repeat and SOCS box containing 1)

Down-regulated or lower (144):
- AKT2 (AKT serine/threonine kinase 2)
- ACSL5 (acyl-CoA synthetase long chain family member 5)
- ABCD1 (ATP binding cassette subfamily D member 1)
- KHDC4 (KH domain containing 4, pre-mRNA splicing factor)
- NTRK2 (neurotrophic receptor tyrosine kinase 2)
- CDT1 (chromatin licensing and DNA replication factor 1)
- BCL2 (BCL2 apoptosis regulator)
- ESS2 (ess-2 spliceosome associated protein)
- BCL10 (BCL10 immune signaling adaptor)
- PGRMC1 (progesterone receptor membrane component 1)
- DUSP4 (dual specificity phosphatase 4)
- CD36 (CD36 molecule (CD36 blood group))
- TMCO1 (transmembrane and coiled-coil domains 1)
- IL1B (interleukin 1 beta)
- C6orf47 (chromosome 6 open reading frame 47)
- INPP1 (inositol polyphosphate-1-phosphatase)
- GFI1B (growth factor independent 1B transcriptional repressor)
- CCDC81 (coiled-coil domain containing 81)
- PYGL (glycogen phosphorylase L)
- CRYGC (crystallin gamma C)
- ACRV1 (acrosomal vesicle protein 1)
- COPS8 (COP9 signalosome subunit 8)
- GBP2 (guanylate binding protein 2)
- ADCY2 (adenylate cyclase 2)
- ABR (ABR activator of RhoGEF and GTPase)
- EYA2 (EYA transcriptional coactivator and phosphatase 2)
- RXYLT1 (ribitol xylosyltransferase 1)
- BZW1 (basic leucine zipper and W2 domains 1)
- RRP12 (ribosomal RNA processing 12 homolog)
- DNAJC4 (DnaJ heat shock protein family (Hsp40) member C4)
- RRS1 (regulator of ribosome synthesis 1)
- ABCF3 (ATP binding cassette subfamily F member 3)
- GTSE1 (G2 and S-phase expressed 1)
- CD6 (CD6 molecule)
- CISD1 (CDGSH iron sulfur domain 1)
- C2CD2 (C2 calcium dependent domain containing 2)
- BTBD3 (BTB domain containing 3)
- DEPDC5 (DEP domain containing 5, GATOR1 subcomplex subunit)
- MELK (maternal embryonic leucine zipper kinase)
- COQ8A (coenzyme Q8A)
- MRPS16 (mitochondrial ribosomal protein S16)
- COL8A1 (collagen type VIII alpha 1 chain)
- FAM131B (family with sequence similarity 131 member B)
- CACNB2 (calcium voltage-gated channel auxiliary subunit beta 2)
- SMIM7 (small integral membrane protein 7)
- CASP3 (caspase 3)
- DPT (dermatopontin)
- CYB5B (cytochrome b5 type B)
- ADAMTS9 (ADAM metallopeptidase with thrombospondin type 1 motif 9)
- DHRS2 (dehydrogenase/reductase 2)
- RAB4A (RAB4A, member RAS oncogene family)
- RASGRF1 (Ras protein specific guanine nucleotide releasing factor 1)
- GYPA (glycophorin A (MNS blood group))
- ATPAF2 (ATP synthase mitochondrial F1 complex assembly factor 2)
- PIN1 (peptidylprolyl cis/trans isomerase, NIMA-interacting 1)
- LSR (lipolysis stimulated lipoprotein receptor)
- CYP2J2 (cytochrome P450 family 2 subfamily J member 2)
- DIDO1 (death inducer-obliterator 1)
- ASAP3 (ArfGAP with SH3 domain, ankyrin repeat and PH domain 3)
- HMGCR (3-hydroxy-3-methylglutaryl-CoA reductase)
- ATF7IP (activating transcription factor 7 interacting protein)
- OPCML (opioid binding protein/cell adhesion molecule like)
- DSCR4 (Down syndrome critical region 4)
- ANXA2P2 (annexin A2 pseudogene 2)
- PRB1 (proline rich protein BstNI subfamily 1)
- MYC (MYC proto-oncogene, bHLH transcription factor)
- ZNF586 (zinc finger protein 586)
- ABLIM1 (actin binding LIM protein 1)
- ACTC1 (actin alpha cardiac muscle 1)
- FAM50B (family with sequence similarity 50 member B)
- NFE2L2 (NFE2 like bZIP transcription factor 2)
- GABRB3 (gamma-aminobutyric acid type A receptor subunit beta3)
- CLCN6 (Cl-/H+ antiporter 6)
- CDC42BPA (CDC42 binding protein kinase alpha)
- ICAM1 (intercellular adhesion molecule 1)
- CORO1A (coronin 1A)
- APOF (apolipoprotein F)
- PVRIG (PVR related immunoglobulin domain containing)
- EHMT1 (euchromatic histone lysine methyltransferase 1)
- CEP83 (centrosomal protein 83)
- DTX3 (deltex E3 ubiquitin ligase 3)
- CHRNG (cholinergic receptor nicotinic gamma subunit)
- MMP1 (matrix metallopeptidase 1)
- NALF2 (NALCN channel auxiliary factor 2)
- AJAP1 (adherens junctions associated protein 1)
- ARHGAP25 (Rho GTPase activating protein 25)
- CCNL1 (cyclin L1)
- HADHA (hydroxyacyl-CoA dehydrogenase trifunctional multienzyme complex subunit alpha)
- SMARCA4 (SWI/SNF related BAF chromatin remodeling complex subunit ATPase 4)
- GABRQ (gamma-aminobutyric acid type A receptor subunit theta)
- CERS4 (ceramide synthase 4)
- DENND3 (DENN domain containing 3)
- ATP2B1 (ATPase plasma membrane Ca2+ transporting 1)
- CD40 (CD40 molecule)
- CASP5 (caspase 5)
- HMGCS1 (3-hydroxy-3-methylglutaryl-CoA synthase 1)
- CCDC25 (coiled-coil domain containing 25)
- ATP2C1 (ATPase secretory pathway Ca2+ transporting 1)
- FMO2 (flavin containing dimethylaniline monoxygenase 2)
- FST (follistatin)
- SGCB (sarcoglycan beta)
- ADAM5 (ADAM metallopeptidase domain 5 (pseudogene))
- AASDHPPT (aminoadipate-semialdehyde dehydrogenase-phosphopantetheinyl transferase)
- H2AZ1 (H2A.Z variant histone 1)
- MFNG (MFNG O-fucosylpeptide 3-beta-N-acetylglucosaminyltransferase)
- CCHCR1 (coiled-coil alpha-helical rod protein 1)
- TXNL4B (thioredoxin like 4B)
- GGNBP2 (gametogenetin binding protein 2)
- METRN (meteorin, glial cell differentiation regulator)
- SLC25A16 (solute carrier family 25 member 16)
- COASY (Coenzyme A synthase)
- AK1 (adenylate kinase 1)
- BHLHE40 (basic helix-loop-helix family member e40)
- CCL5 (C-C motif chemokine ligand 5)
- BTN2A1 (butyrophilin subfamily 2 member A1)
- CEP135 (centrosomal protein 135)
- CEP57 (centrosomal protein 57)
- GFER (growth factor, augmenter of liver regeneration)
- RBM15B (RNA binding motif protein 15B)
- AGK (acylglycerol kinase)
- ELAVL1 (ELAV like RNA binding protein 1)
- FGFR2 (fibroblast growth factor receptor 2)
- B4GALT1 (beta-1,4-galactosyltransferase 1)
- BCLAF1 (BCL2 associated transcription factor 1)
- DYNC2LI1 (dynein cytoplasmic 2 light intermediate chain 1)
- OXA1L (OXA1L mitochondrial inner membrane insertase)
- BRINP3 (BMP/retinoic acid inducible neural specific 3)
- E2F2 (E2F transcription factor 2)
- MAPKAPK5 (MAPK activated protein kinase 5)
- TPD52L2 (TPD52 like 2)
- EBP (EBP cholestenol delta-isomerase)
- CDH9 (cadherin 9)
- BACE2 (beta-secretase 2)
- ELAVL4 (ELAV like RNA binding protein 4)
- PIK3C2B (phosphatidylinositol-4-phosphate 3-kinase catalytic subunit type 2 beta)
- FNDC3A (fibronectin type III domain containing 3A)
- ALX3 (ALX homeobox 3)
- RETREG2 (reticulophagy regulator family member 2)
- PFKL (phosphofructokinase, liver type)
- AIP (AHR interacting HSP90 co-chaperone)
- ACAT2 (acetyl-CoA acetyltransferase 2)
- CYLD (CYLD lysine 63 deubiquitinase)
- RAB3GAP1 (RAB3 GTPase activating protein catalytic subunit 1)
- CAPRIN2 (caprin family member 2)
